Gene set: Retinal Aipl1-Lca Cytoarchitecture Aipl1 GSE131877 1
Species: Homo sapiens
Database: Enrichr library RNAseq Automatic GEO Signatures Human
Study: GSE131877
Set type: genes differentially expressed between conditions of a GEO RNA-seq study

Up-regulated or higher (250):
JDP2, HPRT1, PCDHGB5, CCDC137, TBC1D3P5, NXT2, TNRC18, CDC42EP1, CDK16, PPCDC, PCDHGB6, SHISA5, ISG15, OCRL, ANKRD11, GSTT1, OASL, FAM86B1, TBC1D3B, MMGT1, TMSB4X, RP11-561C5.4, SLCO1A2, BMP8A, PPIEL,
VARS2, ZSCAN1, CRTC3, CSNK1D, IRX2, TCF7, TSC22D3, LRRC61, RBM19, KCTD15, KLF8, CCDC157, C1GALT1C1, BP-21264C1.1, ZNF354C, MVB12A, RP11-958N24.1, SLC9A6, STAG2, IFIT3, PKD1P5, LOC102724560, RPL3P2, RTL9, SNED1,
LRRC37A3, FRG1CP, ADPRHL1, LIG1, BACE2, ZNF595, CSTF2, PLEKHM1P1, IL17RA, NPIPA5, USP11, RP11-343C2.9, ZBTB33, FOXRED2, PTCHD3P1, RP11-195E2.1, TXNRD2, XIAP, AGAP7P, TUBGCP6, ZFP28, GSTM1, RP11-848G14.5, POMZP3, APOO,
TPTEP1, MAEA, HDAC4, RP11-15J10.1, SHROOM1, OGFR, ZNF619, CSPG4P10, ZNF266, PTPA, WASH3P, ZDHHC9, TCEAL9, SHOX, MUC20P1, CCL5, LINC02693, CSF1, PCDH19, MORN1, AC241377.1, FO538757.1, BEX2, PSMD10, RP11-974F13.5,
GPM6B, NPHP4, TCEAL5, CCDC163, SPINK5, FHL1, TGM2, LINC00680, AXIN1, CSAG1, TBX15, XRRA1, SNX20, ANKRD20A5P, SPPL2B, RAPGEF1, TBC1D3K, INTS1, MAGEA12, INTS6L, MAGEH1, IFITM3, PHC1P1, IFI6, BX004987.1,
RBCK1, AL136097.1, TSC2, ARHGAP39, TFE3, ENPEP, AIFM1, ZBED10P, BEX3, OAS2, PRRC2A, RAVER1, RP11-228M15.1, RP11-305M3.2, ZNF77, SPESP1, CFAP46, RP11-248C1.3, ZP3, LRWD1, RAB9A, DTX2, RADX, NHS, MOSPD1,
CSAG3, UBA1, AC027612.6, BMS1P9, RP11-206L10.2, FRG1HP, OAS1, ZFX, AC011330.5, RTL10, IGSF1, SNRNP70, ARFGAP2, BP-2189O9.2, WASH5P, RP11-425L10.1, PLAUR, ASLP1, SDHAP2, TAPBP, URB1, RP13-608F4.5, C14orf39, KCNC3, NPIPB5,
NAPRT, VIPR2, WSCD2, ENOX2, ZNF425, ZNF229, FAM199X, AC004556.1, MAGEE1, WDR90, SMPD4, TAFA5, NKD2, KLHL25, TSR3, CPSF1, RP11-460E7.8, THTPA, FRG1BP, ZNF718, SHISA9, FRMPD3, MED22, CUL4B, IFT54,
ZNF316, AGAP4, TEDC1, TMEM164, PDPK2P, ATP2A3, UPK3B, KLHL15, FHIP1B, ZIC3, RIN3, AMH, USP51, PASK, HELZ2, DCHS1, FAM27E3, CH507-152C13.3, DAG1, ANKRD20A4P, BST2, AOPEP, CREBBP, CHMP1A, OGFOD3,
COMT, SLC25A14, WWP2, ZCCHC18, CYTH3, MTG1, ADM5, CHCHD2, DSCAM, NUTM2B, UTP14A, CXCL10, TNFRSF8, SDSL, PABIR2, SMTNL1, CHM, LGR6, AL592183.1, LLNLR-285B5.1, RP4-669L17.8, RP11-1212A22.1, IFITM2, CCDC57, D2HGDH

Down-regulated or lower (250):
RAB1A, SYT11, ARL6IP5, GABRA2, RTN3, ZNF454, TC2N, EDA2R, LMO4, TRIM16L, LCA5L, WDR75, ZNF717, XPO7, TOP6BL, TGDS, GPRASP2, UQCRB, GOLGA8B, DAP3, LRRC8D, COX7C, CHURC1, CEP63, EIF4A2,
EIF2A, SUCLG1, CEBPZ, FOXH1, DDX25, NUP58, CSDE1, CCDC91, OXSM, GABARAP, DSTN, SERPINF1, ZNF506, ASTE1, METTL9, RARS2, RP11-423H2.1, HSD17B4, CLNS1A, TVP23B, RP11-152F13.13, MRPL50, LETMD1, FAM86DP, RP11-611L7.2,
HLA-DRB5, POLR1D, CAT, GLCE, PTPRQ, PCDHA12, RGN, NDUFS4, MMD, SEC31A, NARS2, VDAC2, COX5A, FRA10AC1, INSIG1, DGKA, TRIM4, ZC3HAV1L, TMEM14A, CDH3, SULT1C4, GRIN3A, FAR2P2, SAXO2, GLT8D1,
IFTAP, SHISA6, ZNF354A, MGST3, EPCAM, MFF, RPS27, APIP, ASAH1, SLC24A5, WDR87, OCIAD2, GOLGA5, RP11-43F13.1, TES, KDELR3, ACOT1, TBL1Y, NOMO2, GLYATL1, PLIN2, THNSL1, SLC25A43, RDH11, TUSC3,
ZNF560, RP11-1275J23.3, GFPT1, ZNF677, CTC-493P15.2, RAD50, AC213203.1, COX18, STRAP, ATF7IP, DNAJC25, WDSUB1, UQCRH, CYP2R1, FAM153A, SUCLA2, CFDP1, HLTF, LRRC23, COX7B, METTL23, ERLEC1, MORN2, FAM117B, PCDHA10,
RP11-437B10.1, HLA-DRB1, OPCML, TTN, NLRP2, TCP1, DEMA1, ICA1, RPS13, PARP2, POLH, PRXL2A, LGALS8, ATAD1, CS, ATP5F1A, COX7A2L, PDPR, BTD, IAH1, RPL39, TOMM7, FAM218A, GNL3, ZNF37A,
CLUL1, VIPAS39, TADA1, XXBAC-BCX105D18.9, GANC, PFDN5, COX7A2, UQCRC2, NCK1, DRAM2, NDUFV2, TM9SF4, CEBPZOS, CTSH, ITIH5, TOMM6, MMUT, SH3BGR, GOLGA4, MMADHC, PGM3, PCDHGA10, AK2, GTF2H2C, SLC4A4,
LPXN, ITFG1, HACL1, SCML1, RP11-166B2.1, ADGRF5P1, AMZ2, TRIM23, DCT, SLC6A15, PLBD2, NDUFS2, AC018804.6, LIN7A, CHPT1, COX6C, CDC42, PHTF2, CABYR, RPL9, MXRA7, GHITM, MTND1P23, GSTM3, PDP2,
VDAC1, ATP5PD, OXR1, TOMM20, ANKRD36B, PMPCB, LDHA, SSR1, ATP5MK, PDHA1, PRDX1, PIBF1, ATP5F1B, ACOT2, CA14, BZW2, AC024560.3, BMS1P13, CDIN1, ACYP1, DRC4, USP3, ASCC1, CD200, KYAT3,
OSGIN2, ATP5F1C, C9orf72, MYO5BP2, STOM, TMF1, SFXN4, FOXG1, SURF1, TCEAL2, CEP290, GSTM2, KCNK6, ZNF603P, MTX2, RP11-453E17.3, GOLGA6L10, EPRS1, MBD4, OCLN, RMDN1, SCAI, MRPL23, PRORSD1P, PLPP5
